BD-83-QC82_1uM
Homo sapiens, Harmonizome dataset NIBR DRUG-seq U2OS MoA Box Gene Expression Profiles

Dose=1uM, (S)-Ethyl 2-(1-((S)-2-(acetylthio)-3-methylbutanamido)cyclopentanecarboxamido)-3-(4-methoxyphenyl)propanoate, Angiotensin-I Converting Enzyme (ACE) Inhibitors;Neprilysin (Enkephalinase, Neutral Endopeptidase, NEP) Inhibitors targeting ACE, MME (Novartis, 9826989)

Link: https://pubchem.ncbi.nlm.nih.gov/compound/9826989
Set type: drug perturbation
Association: gene-drug perturbation associations by differential expression of gene following drug perturbation
Measurement: gene expression by RNA-seq

Increased expression (45):
UBC, ELOB, FAU, CSNK2B, RPL19, RPS9, MRPL52, RPS5, COX5B, TIMM8B, JPT1, RUVBL2, RPS15, PSMC3, NDUFB7, RPS11, RPL28, ROMO1, SSR4, GAPDH, RPL18, NME1, NDUFB9, MZT2B, S100A9,
S100A6, C19orf33, GPX1, CDC20, PSMB3, NDUFA11, DDTL, BLVRB, CISD3, SCAND1, RNF181, NDUFB10, RPLP2, NDUFA3, GSTP1, LSM7, NTHL1, UQCC3, UQCC2, PSMB6

Decreased expression (33):
CTNNBIP1, MOSPD3, KDM1A, TSC22D1, GTF2IRD1, EIF4EBP2, TTI1, NMT2, CS, RHOQ, ARF1, PCBP1, PEX19, YBX3, MECP2, JMJD8, PPP3CA, MED10, TSLIG3C, TMED4, CKAP2L, PRMT2, TIA1, COL4A2, SNRNP48,
TMED5, UNKL, ARHGEF17, DHRS2, L2HGDH, PTCD3, NDE1, PTTG1IP
